Gene set: Nalidixic-Acid
Species: Homo sapiens
Database: Enrichr library LINCS L1000 Chem Pert Consensus Sigs
Set type: genes differentially expressed after treatment with a drug or compound
Resource: https://maayanlab.cloud/sigcom-lincs/#/Download

Up-regulated or higher (248):
ACKR3 ADA2 ADORA2B AHNAK2 ANKRD46 AP1S1 AP1S2 ARL4C ASPN ATP5F1C AUTS2 BANP BCHE BCL2A1 BID BST2 BTBD1 BTG2 BTG3 CADM1 CALR CCK CCNB2 CD200 CD53
CD74 CDC42SE1 CDH1 CDHR1 CDK5R1 CDYL CEACAM5 CERS6 CHEK1 CHL1 CHRDL1 CLDN10 CLEC2B CLEC7A CLTB CNOT4 COG2 COL14A1 COL4A5 COMT COPS8 COX7B CPA3 CREM CTNNB1
CTSC CTSH CXADR CXCL1 CXCL14 CXCL8 CYBA CYP26A1 CYP4B1 DACH1 DFFA DHRS2 DLD DOCK4 EAPP EIF1AY EIF5A EPB41L2 EPHB2 ERP29 FBN2 FCGBP FERMT1 FGB FGG
FLRT3 FRS2 FXYD5 FZD5 FZD6 GAL GDI2 GMDS GPC3 GPC4 GPM6B GPR143 GPX2 HAMP HEY1 HMG20B HMGN3 HMGN5 HNRNPH1 HP HS2ST1 HSPA1A HSPA8 ICAM1 IL1R2
IRF4 ITM2C ITPKB JARID2 KCNK1 KCNN2 KHDRBS3 KIN KIT KLHDC2 KRT13 KRT6A L1TD1 LAMB1 LCMT2 LEF1 LEFTY1 LMO3 LPAR6 LRP4 LSP1 LZTFL1 MAF MAFB MAGEA1
MAGEA12 MAGEA3 MAGEA6 MAL MALT1 MAP2K6 MARCKSL1 MATN2 MCTP2 MDFIC MED14 MFSD12 MGP MLANA MMADHC MMP12 MRS2 MXI1 MXRA5 MYO1D NAT1 NDUFAB1 NEBL NLGN4X NLRP2
NPTX2 NREP NUDT21 NUP93 NXT2 OLA1 OLFM1 PAK1 PDLIM4 PDPN PERP PIR PLAC8 PLK1 PLP1 PLS3 PLXNC1 PMEL PPT1 PRDX2 PRDX3 PRPS2 PSMG1 PTPN13 PTPRN2
RAB38 RAB5IF RAC2 RBBP4 RBBP7 RELN REPS2 RGS1 RIMBP2 RNF128 RNF38 ROBO1 RPA3 RRP8 RSL24D1 RUNX3 S100B SALL2 SAMSN1 SATB2 SCAND1 SCNN1A SCYL2 SELE SELENOP
SEMA3A SERPINA1 SERPINB9 SF3A1 SFPQ SHROOM2 SIRT5 SLC19A2 SLC35F2 SLC39A8 SLPI SORL1 SPINK5 SPRR1B SPRR2B SPRR3 SRD5A1 SRGN SRRM1 ST6GAL1 STK26 STUB1 SYBU SYNGR2 TAF9B
TES TFB2M TGFBI TGIF2 THAP11 THEMIS2 TMEM45A TMPRSS4 TNC TOB1 TRA2B TREM1 TXNDC9 TXNL1 UBQLN2 UCP2 VSNL1 WDTC1 WWOX XRCC5 YME1L1 ZBED8 ZDHHC6

Down-regulated or lower (246):
HNMT, GSTA1, VPS28, CAV1, MAP3K3, DIPK1A, KCNK3, NADK, STC2, TAL1, CRIM1, HECA, GIMAP5, ATP2A3, PLA2G7, IL18, GZMH, RUFY3, PLPP1, CXCL9, GREM2, C6, ARHGAP29, DDAH1, PSG5,
KCTD12, GSAP, PTGES, CD8A, CYB561, PALMD, PCK2, CXCL10, HLA-DQA1, ASS1, DKK1, NAV3, PDZK1IP1, VTCN1, ATP2A2, MXRA7, AOX1, ADO, PDLIM5, RASSF2, TPM2, PIP, FIS1, IL13RA2, FAM50A,
SYNGR3, CHMP4A, LPIN2, PCDH9, PNMA2, FST, S100A10, FABP4, APOD, NUP85, SIDT2, PDZK1, PIGR, NBPF10, CTNND2, IFNGR1, RRAGD, KIF1B, PCK1, TNFRSF21, RTN3, TFF1, GPD1L, MYBL1, TIMP1,
DEPP1, EFHD1, SOD2, SERPINA3, NFKBIB, CES2, SLC4A4, AKR7A3, PRDX1, GZMA, C1S, LCN2, SLC17A3, SLC5A6, SAMD4A, NR3C1, AKR1B10, TNIP1, PLAAT4, KLRK1, ABHD6, KRT23, GNA11, PIP4K2B, PLK2,
PILRB, CAPN2, NFATC3, TM4SF4, SGK1, FXYD2, DNMBP, EML3, KHK, YBX3, MRPS16, ZEB1, SULT1C2, PDK4, POSTN, TIMP3, POLG2, SERPINB2, GGT1, CPM, VNN1, AGTR1, NOVA1, MALL, RELB,
DRAM1, PDE4DIP, DPP4, PLAAT3, PLIN1, TM4SF1, PPP2R5E, SCD, SLC10A2, TBC1D9, SLC1A3, PEG10, TSPAN5, COMP, EDN3, PLPP3, CDC25B, SLC12A7, RECK, COL6A3, RAMP3, IGFBP4, AKR7A2, SULF1, SMURF2,
LPAR1, CEMIP2, ABCA5, CCL2, AZGP1, PDGFRA, IGF2BP3, SMPDL3A, CHI3L1, F2R, CST7, CLEC3B, DGKD, PBLD, CLU, ANK3, BIRC3, JAM3, SCGB1D2, TCF4, CASP10, RBPJ, CNN3, HSD11B1, ABCA2,
ADM, CYP3A4, MFAP5, SYCP2, NACC2, SCGB2A2, PLAT, SPINK2, NCK1, SLC7A1, ASNS, TCL1A, CYP1B1, CLDN4, APPBP2, NRP1, ACTC1, BMP4, SLC3A1, LGALS2, NMT2, NT5E, MEIS1, ISG15, CCL8,
SHMT2, SPARCL1, NKG7, IL32, SLC27A2, LOX, SOX11, TBC1D9B, STAG3, AMIGO2, KCNJ2, GNG11, ALDOB, IDO1, CDR2L, SLC22A11, NOL3, BBOX1, TFPI2, MGLL, ENPP2, RERE, P2RX5, PTX3, HIP1R,
LRRN3, RARRES1, TIMM9, ALCAM, GPX3, PER3, SLC3A2, STXBP1, NEK7, NUPR1, CRYAB, ECPAS, CXCL11, INHBA, BASP1, GBA3, CKM, FTH1, MAP3K5, MAP7, GIMAP4
